Organism: Homo sapiens
Source: Enrichr library HDSigDB Human 2021
Set type: gene signatures collected for Huntington's disease research
Resource: https://www.hdinhd.org/

Genes (35):
ATXN2L, SCN4B, RASGRP1, HSPA1B, ADAM11, HTT, HOMER3, PPP1R1B, ANKRD63, PHF14, CNKSR2, PRRT3, DCX, RGS12, ARHGEF17, CAMKK1, ALDH1B1, HSPA1A, RPH3A, KCTD4, GRIN2A, JPT2, ITPKA, CRACDL, LZTS3,
CRYAB, SEMA7A, WFS1, SMAD3, ERC2, PLEKHA2, STXBP6, PRKCB, MLF2, DNAJB1

Gene list: Differentially Expressed Proteins In Hippocampus Of 10 Mon HD Q175 Mice Vs Q20 PXD005538
